# Located Habenula Chat-Trap Dw167 GSE142056 1

Organism: Mus musculus
Source: Enrichr library RNAseq Automatic GEO Signatures Mouse
Set type: genes differentially expressed between conditions of a GEO RNA-seq study

Up-regulated or higher (250):
2610008E11Rik, 3110021N24RIK, 5730507C01Rik, 6330409D20Rik, 9430097D07Rik, A730071L15Rik, AA986860, Abca17, Acat3, Ackr4, Actn3, Acvr2b, Adam7, Adamtsl5, Agmat, Agpat2, Akr1cl, Alg6, Alkbh2, Alms1-ps1, Alms1-ps2, Amigo3, Angel1, Ankrd23, Ano7,
Aopep, Apol7b, Arsk, Asb14, Asb5, Atf3, Atrip, AU015836, Bace2, Bard1, Birc5, Btn2a2, Ca9, Capn9, Cass4, Ccdc171, Ccdc174, Ccdc24, Cd300ld3, Cd40, Cdc34b, Cecr2, Cenph, Cenpk, Cldn2,
Cmklr1, Cmklr2, Cntf, Col18a1, Crb1, Creb3l1, Dcst1, Dgka, Dnai1, Dynlt2a2, E4f1, E530001F21Rik, Ecm1, Efcab12, Egf, Emc3, Epcip, Erlin1, Fam161a, Fblim1, Fbxo32, Fbxo36, Fbxo40, Fgf16, Fgfbp3,
Fignl2, Gbx1, Gdf9, Gdpd3, Gfy, Ghdc, Gm10033, Gm10146, Gm10240, Gm10269, Gm10644, Gm10912, Gm12903, Gm13370, Gm14853, Gm16042, Gm16253, Gm16353, Gm17797, Gm18782, Gm19114, Gm20689, Gm20708, Gm27037, Gm28551,
Gm3029, Gm336, Gm4660, Gm4779, Gm5901, Gm7902, Gm7935, Gm8159, Gm8454, Gm8494, Gm9936, Guca1b, H2bc23, H3c4, Hcls1, Heatr5a, Hsd3b7, Ift56, Ift70a2, Igfbp2, Il12a, Il17rb, Immp2l, Ints12, Intu,
Itpripl1, Jak3, Kcnj13, Kcns1, Kirrel2, Klhl30, Lag3, Lenep, Lrrc26, Lrrc36, Lrrd1, Lsmem1, Map4k1, Mas1, Meioc, Mfsd2b, Mmel1, Morn1, Mppe1, Msh5, Mterf1b, Mucl3, Myh1, Myh13, Naaladl1,
Nemp2, Nipal2, Nop9, Nrg2, Nsun3, Nup210l, Nxpe2, Oasl2, Or2t1, Oscar, Parm1, Pax9, Pcdha2, Pcdha9, Pcdhga7, Pcp2, Pcsk4, Pdss1, Pdzd9, Pdzk1ip1, Pik3cg, Pik3r6, Pkn1, Ppp1r26, Ppp3cc,
Prcp, Prdm5, Prop1, Ptafr, Ptch2, Pvalb, Rad21l, Rbms2, Rec114, Rnf222, RP23-74O12.7, Rpl17-ps8, Rpl9-ps4, Rps19-ps3, Rpsa-ps9, Sergef, Serinc2, Setmar, Sh2d6, Six3, Six5, Slc16a10, Slc25a31, Slc25a42, Smco3,
Smim3, Smok4a, Smyd4, Snx24, Spata6l, Spmip4, Spry1, Srpx, Stac3, Stat4, Tacc3, Taf4, Tarbp1, Tbc1d2, Tbx15, Tbx20, Tcam1, Tcp11, Tesk2, Ticam1, Timm23, Tkfc, Tmed2b, Tmem207, Tmem38b,
Tmlhe, Tmprss7, Tnfrsf22, Trpv6, Ttk, Tuba1c, Ube2l6, Ubtd2, Vmn2r46, Wnt5b, Xrra1, Zfp157, Zfp386, Zfp52, Zfp72, Zfp747, Zfp82, Zfp868, Zfp935, Zfp960, Zfp963, Zfp964, Zfp978, Zgrf1, Zkscan7

Down-regulated or lower (250):
Pmel, Celsr1, Acp4, Slc25a47, Stk40, Gm7353, Sync, Ggta1, Cidea, Ccdc116, Mb, Spmip6, Ier3, Nutm1, Ap3m1-ps, Rpp40, Gm10193, Khnyn, Arhgap15, Rflna, Isx, Tnnc1, Trmt61a, Dleu7, Asf1b,
Isg15, Acot4, Zfp850, Gm9493, Calhm6, Gm29609, Dnaaf19, Tmc1, Fam184b, Gm4204, Gm18800, Amz1, Agrp, Il4i1, Vmn1r4, Gal, Ankrd23, Tmem116, Cabp4, Cfap90, Morn3, Nabp1, Nxn, Kazald1, Grap2,
Slc18a1, Ldhb-ps, Igf2bp2, Chrm4, 4930442H23Rik, Slc25a30, Fut4, Fcgrt, Disc1, Gm9727, Nlrc5, Elf4, Tead2, Shb, Rps8-ps5, Dhrs11, Gm16477, Gzmm, Sars2, Pram1, Bcl6b, Gm1818, Mdh1b, Zbtb48, Fbxo16,
RP24-364D22.5, Zc2hc1c, Slc26a8, 1700020L13Rik, Rgn, Prr22, Slc68a1, Slc38a7, Spmip7, C1rl, Mtcp1, Gm128, Mx2, Tram2, Stk11ip, Acnat1, Ppm1m, Prtn3, Gm12516, Rmi2, Myo1h, Slc35f2, Stom, Gm26929, Prxl2c,
Mterf1a, Crb2, Lrrc19, Ccn3, Slc19a2, Gtse1, Ccdc184, C1qtnf5, Otud3, Gm6877, Ferry3, Fank1, Actb-ps1, Gm7393, Rpl22-ps1, Zc3hav1, Frs3, Gp5, Spry2, Mesp2, Gga2, Zfp969, Tm7sf2, Fbxl18, Klhl26,
Gm7206, Gm12447, Nans, P2rx6, Pilra, Gipc2, Csprs, Trim31, Zfp296, Col24a1, GM10702, Irf1, Prss12, Dtx2, Samd3, Tmprss11d, Ogg1, Cyp4f13, Clec9a, E2f8, Fbxw17, Pcdha7, BC049762, Ggnbp1, Trh,
Zfp408, Rnf39, Ldoc1, Gm10775, Agpat4, Gm12033, Gm13213, Gm11796, Gpr83, Th, Dok5, Il17b, Lin9, Mlf1, Npr3, Apaf1, Oas1c, Igsf9, Amd2, Mtmr11, 6330549D23Rik, Misp3, Sugp1, Gm29667, Znf41-ps,
Gm5766, Sec24c, Gm18757, Gins1, Gnmt, Mfsd11, Nlrp2, Klhl35, Ebp, Fsbp, Gm11839, Ddx11, Pgam1-ps1, Cdc25b, Gm5809, Spns1, Tspo, Rbm38, Naprt, S100a13, Cenpu, Trim71, Dhx34, Gm13772, C5ar2,
Zfp936, Gm42421, Txnrd3, Ttll13, Slc35b3, Ss18, Kntc1, H1f11-ps, Poglut3, 1700012B09Rik, Vmn2r29, Traf4, Liph, Etnk2, Ctps1, Ing5, Ccnyl1, Adck5, Rpl13-ps6, Slc6a16, Dnaaf10, Erich2, Tmem154, Gm16363, Gm9845,
RP23-325D10.3, Cmtr2, Ubc, Akap3, Serpina3g, Gm14633, Ccdc62, Pwwp4a, Dll3, Lrwd1, Gm8108, Prss23, Ube2e2, Serpinb8, Gm45140, Bdh2, H2ac15, Mat1a, Zxda, Tdrd12, Ip6k1, Armc5, Rhbdf2, Septin1, Zfp940

Study: GSE142056
